# CPC001 HCC515 6H-cgp 52432-10.0

Organism: Homo sapiens
Source: Enrichr library LINCS L1000 Chem Pert
Set type: genes differentially expressed after treatment with a drug or compound
Resource: https://clue.io/

Up-regulated or higher (57):
ARL2BP, RRAGA, EDA, ALDH9A1, HTR3A, POU3F2, CST8, AMZ2, SCRN1, LPGAT1, APMAP, ACTL7B, ZNF821, HEG1, PEA15, MAGI1, NCKAP1, PPP1R17, CDC45, PRY, BIRC5, ETHE1, EPB41L2, RAB11B, COCH,
RNMT, PPP1R16B, CCND2, GLRX3, ADAM20, KLHL26, HBS1L, TMEM230, ARMC1, ZWINT, HTR5A, UFM1, ENPP1, GUCY1B1, ZNF83, ARFIP1, CES2, ARHGAP35, DECR2, ANAPC5, TRPM3, HLA-DRA, MAP7D1, TIMELESS, ITGA2B,
DOCK1, ANKRA2, ITSN2, PDE4DIP, ALDOA, C1orf54, CDC14B

Down-regulated or lower (58):
- AASS (aminoadipate-semialdehyde synthase)
- ACRV1 (acrosomal vesicle protein 1)
- ADAMTS7 (ADAM metallopeptidase with thrombospondin type 1 motif 7)
- ADRA1A (adrenoceptor alpha 1A)
- ALDH3A2 (aldehyde dehydrogenase 3 family member A2)
- ALPK1 (alpha kinase 1)
- AP3S2 (adaptor related protein complex 3 subunit sigma 2)
- ARFRP1 (ARF related protein 1)
- ASCL1 (achaete-scute family bHLH transcription factor 1)
- ATF2 (activating transcription factor 2)
- B3GALT4 (beta-1,3-galactosyltransferase 4)
- BZW1 (basic leucine zipper and W2 domains 1)
- CALU (calumenin)
- CAPN1 (calpain 1)
- CD93 (CD93 molecule)
- CDC42EP1 (CDC42 effector protein 1)
- CHAC1 (ChaC glutathione specific gamma-glutamylcyclotransferase 1)
- CHL1 (cell adhesion molecule L1 like)
- COX7A2 (cytochrome c oxidase subunit 7A2)
- COX7B (cytochrome c oxidase subunit 7B)
- CRCT1 (cysteine rich C-terminal 1)
- CTAGE1 (cutaneous T cell lymphoma-associated antigen 1)
- DCAF8 (DDB1 and CUL4 associated factor 8)
- DMAC2 (distal membrane arm assembly component 2)
- DPYD (dihydropyrimidine dehydrogenase)
- DSG2 (desmoglein 2)
- ERAP1 (endoplasmic reticulum aminopeptidase 1)
- ERG (ETS transcription factor ERG)
- FAT1 (FAT atypical cadherin 1)
- FGFR3 (fibroblast growth factor receptor 3)
- FSD1 (fibronectin type III and SPRY domain containing 1)
- GARRE1 (granule associated Rac and RHOG effector 1)
- GSTZ1 (glutathione S-transferase zeta 1)
- IL16 (interleukin 16)
- JMJD7 (jumonji domain containing 7)
- KLHL9 (kelch like family member 9)
- LDAH (lipid droplet associated hydrolase)
- MMP2 (matrix metallopeptidase 2)
- NIPSNAP1 (nipsnap homolog 1)
- NPR2 (natriuretic peptide receptor 2)
- NR3C1 (nuclear receptor subfamily 3 group C member 1)
- NR3C2 (nuclear receptor subfamily 3 group C member 2)
- OGFRL1 (opioid growth factor receptor like 1)
- POLE2 (DNA polymerase epsilon 2, accessory subunit)
- PPIE (peptidylprolyl isomerase E)
- PPP1R14B (protein phosphatase 1 regulatory inhibitor subunit 14B)
- PPWD1 (peptidylprolyl isomerase domain and WD repeat containing 1)
- PRP4K (pre-mRNA processing factor kinase PRP4K)
- PVR (PVR cell adhesion molecule)
- SATB1 (SATB homeobox 1)
- SLC27A3 (solute carrier family 27 member 3)
- STK10 (serine/threonine kinase 10)
- TANC2 (tetratricopeptide repeat, ankyrin repeat and coiled-coil containing 2)
- TEAD3 (TEA domain transcription factor 3)
- TLCD3A (TLC domain containing 3A)
- TOMM34 (translocase of outer mitochondrial membrane 34)
- YME1L1 (YME1 like 1 ATPase)
- ZNF10 (zinc finger protein 10)
